CPC017 SKB 24H-er 27319 maleate-10.0
Homo sapiens, Enrichr library LINCS L1000 Chem Pert

Set type: genes differentially expressed after treatment with a drug or compound
Resource: https://clue.io/

Up-regulated or higher (74):
- AAK1 (AP2 associated kinase 1)
- ABCA1 (ATP binding cassette subfamily A member 1)
- AGER (advanced glycosylation end-product specific receptor)
- AKAP13 (A-kinase anchoring protein 13)
- ALDH1A2 (aldehyde dehydrogenase 1 family member A2)
- ANK2 (ankyrin 2)
- APMAP (adipocyte plasma membrane associated protein)
- ARHGAP19 (Rho GTPase activating protein 19)
- ATP2A3 (ATPase sarcoplasmic/endoplasmic reticulum Ca2+ transporting 3)
- ATXN2L (ataxin 2 like)
- BBIP1 (BBSome interacting protein 1)
- BBS10 (Bardet-Biedl syndrome 10)
- BCKDHB (branched chain keto acid dehydrogenase E1 subunit beta)
- BTN2A2 (butyrophilin subfamily 2 member A2)
- CALU (calumenin)
- CD164 (CD164 molecule)
- CDC14B (cell division cycle 14B)
- CDS2 (CDP-diacylglycerol synthase 2)
- CTNND2 (catenin delta 2)
- CTRB2 (chymotrypsinogen B2)
- CYP2R1 (cytochrome P450 family 2 subfamily R member 1)
- DNTTIP2 (deoxynucleotidyltransferase terminal interacting protein 2)
- DYNC1LI2 (dynein cytoplasmic 1 light intermediate chain 2)
- EIF4B (eukaryotic translation initiation factor 4B)
- ENPP1 (ectonucleotide pyrophosphatase/phosphodiesterase 1)
- GJD2 (gap junction protein delta 2)
- GPRASP3 (G protein-coupled receptor associated sorting protein family member 3)
- GYG2 (glycogenin 2)
- HLA-DRA (major histocompatibility complex, class II, DR alpha)
- HNRNPA3 (heterogeneous nuclear ribonucleoprotein A3)
- HUNK (hormonally up-regulated Neu-associated kinase)
- IREB2 (iron responsive element binding protein 2)
- ITFG1 (integrin alpha FG-GAP repeat containing 1)
- ITGB5 (integrin subunit beta 5)
- ITGB6 (integrin subunit beta 6)
- JUN (Jun proto-oncogene, AP-1 transcription factor subunit)
- KAT8 (lysine acetyltransferase 8)
- KDM4A (lysine demethylase 4A)
- KIF22 (kinesin family member 22)
- KRIT1 (KRIT1 ankyrin repeat containing)
- KRT5 (keratin 5)
- L3MBTL1 (L3MBTL histone methyl-lysine binding protein 1)
- LAMP2 (lysosome associated membrane protein 2)
- LPCAT4 (lysophosphatidylcholine acyltransferase 4)
- MSX1 (msh homeobox 1)
- NEU2 (neuraminidase 2)
- NOX4 (NADPH oxidase 4)
- NPAS2 (neuronal PAS domain protein 2)
- NPR2 (natriuretic peptide receptor 2)
- NUDT21 (nudix hydrolase 21)
- OR2B2 (olfactory receptor family 2 subfamily B member 2)
- PEA15 (proliferation and apoptosis adaptor protein 15)
- PIP4K2B (phosphatidylinositol-5-phosphate 4-kinase type 2 beta)
- PPFIBP2 (PPFIB scaffold protein 2)
- PPIA (peptidylprolyl isomerase A)
- PRDM5 (PR/SET domain 5)
- PRL (prolactin)
- PRNP (prion protein (Kanno blood group))
- PTMA (prothymosin alpha)
- QKI (QKI, KH domain containing RNA binding)
- RETSAT (retinol saturase)
- SEC63 (SEC63 protein translocation regulator)
- SMC3 (structural maintenance of chromosomes 3)
- SMC4 (structural maintenance of chromosomes 4)
- SNRPD3 (small nuclear ribonucleoprotein D3 polypeptide)
- STUM (stum, mechanosensory transduction mediator homolog)
- TBXA2R (thromboxane A2 receptor)
- TCF12 (transcription factor 12)
- TM4SF1 (transmembrane 4 L six family member 1)
- TMEM230 (transmembrane protein 230)
- UBOX5 (U-box domain containing 5)
- XK (X-linked Kx blood group antigen, Kell and VPS13A binding protein)
- ZNF132 (zinc finger protein 132)
- ZNF493 (zinc finger protein 493)

Down-regulated or lower (142):
- ALX3 (ALX homeobox 3)
- COL10A1 (collagen type X alpha 1 chain)
- DMP1 (dentin matrix acidic phosphoprotein 1)
- BTG3 (BTG anti-proliferation factor 3)
- COL8A1 (collagen type VIII alpha 1 chain)
- FAM53C (family with sequence similarity 53 member C)
- FMO2 (flavin containing dimethylaniline monoxygenase 2)
- C2 (complement C2)
- MNAT1 (MNAT1 component of CDK activating kinase)
- DNAJC4 (DnaJ heat shock protein family (Hsp40) member C4)
- HERC2P3 (HERC2 pseudogene 3)
- ASGR2 (asialoglycoprotein receptor 2)
- ELAVL1 (ELAV like RNA binding protein 1)
- HDGFL3 (HDGF like 3)
- CYLD (CYLD lysine 63 deubiquitinase)
- CDHR1 (cadherin related family member 1)
- EXOC3 (exocyst complex component 3)
- RECK (reversion inducing cysteine rich protein with kazal motifs)
- NOSIP (nitric oxide synthase interacting protein)
- GYS1 (glycogen synthase 1)
- KLHL21 (kelch like family member 21)
- ZSCAN12 (zinc finger and SCAN domain containing 12)
- BNIP3L (BCL2 interacting protein 3 like)
- AMACR (alpha-methylacyl-CoA racemase)
- ZNHIT6 (zinc finger HIT-type containing 6)
- ARMCX6 (armadillo repeat containing X-linked 6)
- SPINK2 (serine peptidase inhibitor Kazal type 2)
- HEG1 (heart development protein with EGF like domains 1)
- CITED2 (Cbp/p300 interacting transactivator with ED-rich tail 2)
- ABCA5 (ATP binding cassette subfamily A member 5)
- ASGR1 (asialoglycoprotein receptor 1)
- TP53BP2 (tumor protein p53 binding protein 2)
- DNAJC12 (DnaJ heat shock protein family (Hsp40) member C12)
- CRB1 (crumbs cell polarity complex component 1)
- CGREF1 (cell growth regulator with EF-hand domain 1)
- ADAM23 (ADAM metallopeptidase domain 23)
- RAB11B (RAB11B, member RAS oncogene family)
- ZNF79 (zinc finger protein 79)
- HAND2 (heart and neural crest derivatives expressed 2)
- CCND3 (cyclin D3)
- CREBBP (CREB binding lysine acetyltransferase)
- AUP1 (AUP1 lipid droplet regulating VLDL assembly factor)
- BHLHE40 (basic helix-loop-helix family member e40)
- RFC2 (replication factor C subunit 2)
- FADS2 (fatty acid desaturase 2)
- CNOT4 (CCR4-NOT transcription complex subunit 4)
- ARRB2 (arrestin beta 2)
- TUBB6 (tubulin beta 6 class V)
- MAPKAPK2 (MAPK activated protein kinase 2)
- HLA-DMA (major histocompatibility complex, class II, DM alpha)
- ZNHIT2 (zinc finger HIT-type containing 2)
- STAT3 (signal transducer and activator of transcription 3)
- APOC4 (apolipoprotein C4)
- SORBS3 (sorbin and SH3 domain containing 3)
- ATXN7L1 (ataxin 7 like 1)
- HEMK1 (HemK methyltransferase 1, mitochondrial release factors N(5)-glutamine)
- IKBKE (inhibitor of nuclear factor kappa B kinase subunit epsilon)
- CCR9 (C-C motif chemokine receptor 9)
- DHRS2 (dehydrogenase/reductase 2)
- RPL18 (ribosomal protein L18)
- TIAM1 (TIAM Rac1 associated GEF 1)
- AURKA (aurora kinase A)
- PHGDH (phosphoglycerate dehydrogenase)
- AP1S2 (adaptor related protein complex 1 subunit sigma 2)
- SCP2 (sterol carrier protein 2)
- DAP (death associated protein)
- TCERG1 (transcription elongation regulator 1)
- PPAT (phosphoribosyl pyrophosphate amidotransferase)
- FAM163A (family with sequence similarity 163 member A)
- LAMP5 (lysosome associated membrane protein 5)
- ASH1L (ASH1 like histone lysine methyltransferase)
- ZNF586 (zinc finger protein 586)
- HCG4 (HLA complex group 4)
- COQ8B (coenzyme Q8B)
- CHD7 (chromodomain helicase DNA binding protein 7)
- GRIN1 (glutamate ionotropic receptor NMDA type subunit 1)
- ENGASE (endo-beta-N-acetylglucosaminidase)
- HSD17B11 (hydroxysteroid 17-beta dehydrogenase 11)
- PLEKHM1 (pleckstrin homology and RUN domain containing M1)
- TASOR2 (transcription activation suppressor family member 2)
- HHEX (hematopoietically expressed homeobox)
- LGI1 (leucine rich glioma inactivated 1)
- CEP85 (centrosomal protein 85)
- AMPD3 (adenosine monophosphate deaminase 3)
- CASP6 (caspase 6)
- ADH5 (alcohol dehydrogenase 5 (class III), chi polypeptide)
- ARTN (artemin)
- PSMD2 (proteasome 26S subunit ubiquitin receptor, non-ATPase 2)
- TCEA2 (transcription elongation factor A2)
- CHTOP (chromatin target of PRMT1)
- CIB2 (calcium and integrin binding family member 2)
- STUB1 (STIP1 homology and U-box containing protein 1)
- ZMYM2 (zinc finger MYM-type containing 2)
- DENR (density regulated re-initiation and release factor)
- ATP5MG (ATP synthase membrane subunit g)
- CHRNA5 (cholinergic receptor nicotinic alpha 5 subunit)
- SGCB (sarcoglycan beta)
- EPRS1 (glutamyl-prolyl-tRNA synthetase 1)
- EML3 (EMAP like 3)
- CALML4 (calmodulin like 4)
- ICAM1 (intercellular adhesion molecule 1)
- DKC1 (dyskerin pseudouridine synthase 1)
- PRDX6 (peroxiredoxin 6)
- KAT6A (lysine acetyltransferase 6A)
- JADE2 (jade family PHD finger 2)
- BCR (BCR activator of RhoGEF and GTPase)
- GRB10 (growth factor receptor bound protein 10)
- BRD4 (bromodomain containing 4)
- AP3S2 (adaptor related protein complex 3 subunit sigma 2)
- CENPC (centromere protein C)
- AMDHD2 (amidohydrolase domain containing 2)
- BRCA2 (BRCA2 DNA repair associated)
- DOK4 (docking protein 4)
- EDNRB (endothelin receptor type B)
- CALM1 (calmodulin 1)
- HFE (homeostatic iron regulator)
- FOXG1 (forkhead box G1)
- SLC5A6 (solute carrier family 5 member 6)
- ZNF783 (zinc finger protein 783)
- DPYSL3 (dihydropyrimidinase like 3)
- BSPRY (B-box and SPRY domain containing)
- BTC (betacellulin)
- ABCD2 (ATP binding cassette subfamily D member 2)
- PTK2B (protein tyrosine kinase 2 beta)
- TBP (TATA-box binding protein)
- TOMM70 (translocase of outer mitochondrial membrane 70)
- CHMP6 (charged multivesicular body protein 6)
- UBE3B (ubiquitin protein ligase E3B)
- ABCC2 (ATP binding cassette subfamily C member 2)
- CHIC2 (cysteine rich hydrophobic domain 2)
- MRPS2 (mitochondrial ribosomal protein S2)
- MUC1 (mucin 1, cell surface associated)
- ADAP2 (ArfGAP with dual PH domains 2)
- CACNB1 (calcium voltage-gated channel auxiliary subunit beta 1)
- DNAH17 (dynein axonemal heavy chain 17)
- MAPKAPK5-AS1 (MAPKAPK5 antisense RNA 1)
- CD59 (CD59 molecule (CD59 blood group))
- AP1S1 (adaptor related protein complex 1 subunit sigma 1)
- NTRK2 (neurotrophic receptor tyrosine kinase 2)
- PSMC6 (proteasome 26S subunit, ATPase 6)
- RAB3GAP1 (RAB3 GTPase activating protein catalytic subunit 1)
- ARHGAP44 (Rho GTPase activating protein 44)
